Organism: Homo sapiens
Source: Harmonizome dataset LINCS L1000 CMAP CRISPR Knockout Consensus Signatures
Set type: gene perturbation
Association: gene-gene associations by differential expression of gene A following perturbation of gene B
Measurement: gene expression by L1000 assay

Increased expression (250):
TXNDC9, GNAS, SRGN, TM4SF1, MT1E, TFPI2, PLIN2, MT1F, LRRC17, ARHGDIB, MT1G, MT2A, MT1HL1, ARHGAP29, MT1H, MT1X, CXCL14, NNMT, PRAME, NIBAN1, RPS4Y1, LGALS1, SRPX, OLFML3, AGT,
GNG11, LIMCH1, ARG2, PITX3, HGF, PDLIM4, HEY1, TAC1, MAP4K4, GPM6B, GPX7, CRIP1, GRIA2, LSM5, PMAIP1, PLAAT3, TGFBI, CTNNAL1, GNG5, NPY1R, ALOX5, CDH2, ELOVL5, LMO2, FN1,
CEP170, SLC43A3, TIMP1, CXCL8, DNAJC12, DNAJA3, EGR1, CFB, LY96, SPOCK1, LEF1, RTN2, NID1, CHAC1, EIF5B, GOLM1, SLC30A1, TUBB2B, EMP1, GADD45A, CXCL6, DUSP6, HS2ST1, LUM, ITGAV,
MPDZ, RGS4, PDGFC, PUF60, HMOX1, UTP11, STC2, S100A10, LAMP5, SEMA5A, SYT11, STC1, SLC16A4, FGG, LPAR1, CST6, MRPS30, CHI3L2, SLC19A2, SOX9, SERPINA3, PCNA, DPYSL3, CLEC2B, IFITM3,
UCHL1, NAV3, TMED5, POPDC3, DHRS7, WWTR1, MLLT11, LRIG1, CYP4B1, EVI2A, NPY, SIK3, IL13RA2, ZCCHC24, CDH6, DCLK1, RRAGC, EVI5, IGFBP5, SOAT1, TMEM158, KDM5D, CD9, LEPROT, TGFBR3,
DNALI1, RPS27L, F13A1, SLC35G2, SEMA4C, ARNT2, NEDD4, TRIB3, ZIC1, EGR3, A2M, COL11A1, MT1M, CCL2, FHOD1, DOCK4, ZMPSTE24, PMP22, COXFA4, HSPA6, ANK2, FGA, ARMCX2, SC5D, ANKRD11,
AGO2, VCAM1, PLPPR4, DDIT3, S100A11, CTH, MNAT1, CTBS, SOX11, ATP5F1E, FGF1, EMC7, SMPD1, SLIRP, IL6ST, AQP1, PDE4A, LOXL2, TRIM22, PCOLCE, PRKCA, CFI, OXTR, MRPL13, BAG3,
MPC1, CNN3, FYN, DNAJC6, TPST1, MAF, FSTL1, MXRA7, BANP, ERGIC2, GLRX2, UBR4, ADGRL4, PDGFRA, PPP2R3C, CPB1, GBE1, QSOX1, DYNLL1, ANPEP, PLPPR1, GLRX, TRIM8, BEX1, MYO1C,
PSMD14, CLPX, LOC283683, NRIP3, IL6, GALNT1, DCN, PRRG1, NINJ2, PPP1R3C, DHCR24, CDC42, SUPV3L1, ADGRF5, HOMER1, CCSER2, PLA1A, CCND2, PRSS8, LEPR, COL3A1, SYNM, CSRNP2, NGFR, EIF1AY,
RAP1GDS1, MET, PSMA6, MOK, SFTPB, CEMIP, PHF20, CX3CR1, LIPT1, FAM110B, FLRT3, GNE, MMP1, CYTL1, MT3, BTG3, NCAN, MICB, PHF20L1, TNC, B2M, ETV5, SIX1, SH3GLB1, DIPK1A

Decreased expression (249):
XIC, CEACAM6, CXCL9, S100P, AKR1C3, TXNIP, PIP5K1B, ALDH1A1, SPINT2, TSPAN13, TFF1, RAB25, GPX2, PALLD, GALNT12, PERP, FABP4, FXYD3, LGALS2, AGR2, HPGD, AKR1B10, CSTA, MMP9, IVNS1ABP,
ADAM28, SLAMF7, LYZ, MMP12, EPCAM, CD48, STK10, SRSF1, COG7, NPR3, KRT6A, SPRED2, RARRES1, KRT13, CCL19, FGFR3, GZMA, SLC25A6, IFRD2, CLIC3, KLF5, MAP7, F2RL1, TPM4, HPRT1,
GCH1, CHIT1, SIK1, CRISP3, ADAMDEC1, DSP, KYNU, FGFBP1, ESRP1, AOC1, MUC5B, KRT19, CDH1, RAB11FIP1, CCNA2, FCN1, ITGA6, FZD5, GLUL, CD52, ARPC1A, MPHOSPH8, SDC1, TIMP3, VNN1,
ALDH5A1, RBM38, BSG, GPX3, SERPINB5, FIS1, ZKSCAN1, DDR2, ERAP2, SPRR1B, IL32, SERPINB3, LGALS9, RXRA, LCN2, CST3, ALDH3A1, DSG3, TRIM16, AKR1C2, IGSF6, CCDC85B, UBE2G2, PSAP, SLC27A2,
PDAP1, ITGB4, BIRC5, ID1, IMPA2, DGKZ, PCK1, SH3GLB2, UBE2J1, CCNB1, CST7, S100A14, CALD1, KRT16, EHF, EIF5A, PRELP, GNB2, AP1M2, PCYOX1, TFF3, ATP2A3, OLFM4, IL1RN, ABLIM1,
BLTP2, PITX1, FERMT1, CES1, LTA4H, TCAF1, CDS1, LAD1, HMGCS2, ADH1B, EPHA1, NEBL, PI3, FMO2, CERK, CLCA2, STAT1, SPRR1A, NSUN5P1, LIG1, IRF6, ABCG2, APOBEC3A, CEACAM5, SRC,
NQO1, NPIPB3, MREG, OPN3, TNFRSF17, KDELR1, IL18, MARCKS, SKAP2, PBX1, TMC5, CILP, ADA, ZNF331, SEL1L3, H1-10, IKBKE, CDA, UBE2M, CBX7, PLA2G7, SLC16A1, LY6D, FBN1, TRAM1,
S100A9, RBM3, TADA2A, PRKCZ, U2AF1, COG5, SPRR3, APOL2, FHL1, SERPINB4, NBEAL2, HMGCS1, HNRNPA3, KLF4, SMARCD2, AOC3, ZNF91, ETS2, GSAP, NLRP2, AKR1C1, CIAO3, MEF2C, ADGRG1, EFNB2,
RPS6KA1, ATP11B, PTK2, EPHB4, SPINK2, CXCL10, ABCF2, EPHX2, NQO2, CD36, CDC37, SFRP4, FGL2, KLK10, INAVA, SI, LOXL1, PYCARD, CENPM, ZNF394, PFKL, SLC6A8, CASP10, MCM7, FXYD6,
ST6GALNAC2, ACO2, RNPEP, OGDH, LMNB2, CDK14, RARRES2, NEAT1, CXCL13, HMGB1, GCLC, RANBP1, RNASET2, EEF2, CD59, CETN2, RIOK3, CA4, CLCA1, CCL5, CD14, SLC37A1, PEG3, TNS3

Set: AXL
AXL receptor tyrosine kinase. The protein encoded by this gene is a member of the Tyro3-Axl-Mer (TAM) receptor tyrosine kinase subfamily. The encoded protein possesses an extracellular domain which is composed of two immunoglobulin-like motifs at the N-terminal, followed by two fibronectin type-III motifs. It transduces signals from the extracellular matrix into the cytoplasm by binding to the vitamin K-dependent protein growth arrest-specific 6 (Gas6). This gene may be involved in several cellular functions including growth, migration, aggregation and anti-inflammation in multiple cell types. Alternative splicing results in multiple transcript variants of this gene. [provided by RefSeq, Jul 2013] (NCBI Entrez Gene Database, 558)
Link: https://ncbi.nlm.nih.gov/gene/558
